NR2C2 KO HUMAN GSE52452 CREEDSID GENE 2714 UP
Homo sapiens, ChEA3 benchmark signatures

Content: genes that go up after a single transcription factor is knocked out, knocked down or overexpressed (GEO study)

Genes (296):
ABITRAM, ADAMTS15, AHNAK2, AIDA, AMTN, ANKRD36B, ANKRD36C, ANOS1, ANTXR1, APLP2, APP, ARRDC3, ATM, ATP10D, ATP1B3, BACE1, BCAM, BCAS3, BEND6, BMF, BNIP3L, C5, CACNG4, CALD1, CAPN2,
CASTOR2, CAV1, CCDC3, CCDC80, CCDC92, CCN1, CCN2, CCNG1, CD44, CD59, CD86, CDH3, CDH6, CDK14, CEP170, CEP97, CHRM3, CLCA2, CLIP4, CLNS1A, CNTN1, CPA6, CSGALNACT2, CSRP1, CYBRD1,
CYP27C1, DEGS1, DHRS3, DIPK1A, DLL1, DPYSL2, DSC2, DSE, DUSP7, DYNLT3, EGFR, EGR1, ELK3, EMB, EMP2, EMX2, EVA1C, EYA1, FADS2, FAM171B, FAM8A1, FAP, FAT4, FBXO21, FERMT1,
FERMT2, FGFR2, FHOD3, FLNA, FLRT2, FNDC3A, FOS, FOSB, FOXN3, FOXP2, FRAS1, FRMD6, GABARAP, GABRQ, GASK1B, GJB7, GLI3, GOLIM4, GPR63, GPX8, GSDME, H1-3, H19, HBP1, HEG1,
HGSNAT, HMGCS2, HOXA2, HOXD10, HPRT1, HTR7, IGF1R, IGFBP7, IKBIP, IL18, IRS1, ITGA2, ITGA6, JAG2, JMY, KDELR3, KIF13A, KLHL24, KLHL5, KMT2E, KREMEN1, KRR1, LFNG, LHFPL6, LPCAT2,
LRP12, LRRC8C, MAF, MALL, MANEA, MAP1LC3B2, MARVELD1, MASTL, MATN2, MDK, MEA1, MEGF9, MFAP3, MFGE8, MIR181A2, MIR181B1, MIR181B2, MIR205HG, MIR21, MLEC, MLF2, MMP13, MMP2, MOB4, MOV10,
MPDZ, MPHOSPH9, MPPED2, MRPL36, MT1DP, MT1F, MT1G, MT1HL1, MT1X, MT2A, N4BP2, NAV2, NCOA4, NEMP1, NEO1, NFIB, NID1, NPAT, NRARP, NUAK1, NUCB2, NUDT21, OIP5, PALM, PAPSS2,
PARP8, PCDHB11, PCDHB14, PCDHB5, PCYOX1, PDPN, PHF3, PHLDB1, PID1, PIK3IP1, PM20D2, PMEPA1, PPP2R2C, PROC, PRRG4, PTHLH, PTPRK, PXK, RAB13, RAET1E, RAET1L, RAF1, RAP2A, RASA4, RASA4CP,
RASD2, RAVER2, RBBP9, RHOQ, RNF135, RPS6KB1, RRAS, SATB1, SCARA3, SCARNA17, SCARNA7, SCARNA9, SCARNA9L, SCD5, SELENON, SELENOP, SERPINB3, SERTAD4, SKIL, SLAIN2, SLC1A4, SLC26A2, SLC29A1, SLC2A10, SLC2A12,
SLC35B1, SLC35D1, SLC36A4, SLC39A10, SNAI2, SNORD116-14, SNORD116-18, SNORD116-19, SNORD116-20, SNORD116-21, SNORD116-5, SOAT1, ST6GALNAC2, STK32A, STRADB, SULF2, SULT1E1, SURF4, TACC1, TBC1D15, TBC1D4, TBL1XR1, TCP11L2, TENM2, TENM3,
TFDP2, TGFB1, TGFB1I1, TGFBI, TGFBR1, TGFBR2, TMCO1, TMEM237, TMEM45A, TMEM65, TMEM87B, TMT1A, TNNT3, TPST1, TRAM1, TUBA1A, UPK3BL1, USP12, USP31, UTRN, VAMP4, VANGL1, VAV2, VGLL3, WASF1,
WIPI1, ZDHHC16, ZDHHC17, ZDHHC2, ZG16B, ZMYM3, ZNF204P, ZNF219, ZNF260, ZNF286A, ZNF32, ZNF33B, ZNF354A, ZNF41, ZNF585B, ZNF615, ZNF704, ZNF711, ZNF717, ZNF738, ZNF84
